# CPC014 NPC 24H-v2264-10.0

Organism: Homo sapiens
Source: Enrichr library LINCS L1000 Chem Pert
Set type: genes differentially expressed after treatment with a drug or compound
Resource: https://clue.io/

Up-regulated or higher (118):
PYCR3, FGF5, ATRAID, EIF5B, ADO, AURKA, CREB1, HAVCR1, SMNDC1, HTR5A, MT1G, AOX1, CTBP2, ERLIN1, DEFB1, LOC100507619, OASL, MVB12B, LDB3, ADH5, ATXN10, ECEL1, HERC6, ADRA2A, CACNG5,
SMC1A, MEIS3P1, APBA1, CNMD, SLC5A6, DTL, COL4A3, DECR2, MRPL12, EPOR, RRP8, AIMP2, RNMT, NUDT9, LRPAP1, DMWD, AAGAB, HUS1, ETF1, MAP2K2, BTG4, PARD3, CCR9, CDK10, CORO1A,
KNL1, CTRB2, CRLF1, GFAP, ASRGL1, GAA, NQO2, DICER1, PMAIP1, SLC14A2, ITGA7, UBQLN2, TSC22D3, CHP2, ANKRA2, NBR1, FOXM1, LAMB4, COX7C, GCFC2, DTNA, SPDL1, ITGA2B, GNL3L, ABCC5,
ANP32E, BTF3P11, NR0B2, ERG, GYS1, ENTREP3, COMMD8, NRTN, AP1M2, CPA2, PIGF, NR0B1, NUBP2, MAIP1, ESR1, NRXN2, RBM15B, IFIT2, COL19A1, CDC42EP4, SYNGR3, HADHA, CRELD2, CACNG4, MTMR7,
IFT81, CLCNKB, CDC45, PAX8, KLF3-AS1, TNPO2, HSPA1L, CRAT, STK10, ADRA2B, NCR3, CFH, ADCYAP1, SH3BP5, ITPR1, CD52, DIO3, ELAVL1

Down-regulated or lower (102):
ABCC3, ACAP1, ACTR5, ADARB1, AGER, AGXT, AKT1, ALDH18A1, ANKRD49, APPBP2, ARAP3, ARHGAP26, ATP5MJ, ATP6V1D, ATP6V1G1, B9D2, BBIP1, BFSP1, BNIP3L, CA4, CALY, CAMK2B, CASP3, CCDC81, CCN2,
CCNA1, CCNT2, CD164, CD3E, CD7, CDC42BPA, CDKN2D, CILP, CLN5, CNOT4, COX11, COX7A2, CRISP3, CRK, CSGALNACT2, CUL9, CYP1A1, CYP2D6, DDX54, DLGAP1, DNAH3, DPT, ECPAS, EHD4, EMC9,
EPS8, ESRP2, FAM149B1, FBXL12, FDPS, FOLH1, FUBP1, FZR1, GALR3, GATA2, GFPT1, GINS2, GK, GMNN, GTPBP4, H1-6, H2BC5, HDAC6, HFE, HNRNPA3, HNRNPL, IKBKE, IL17RC, IL1B, IMPDH1,
ITM2B, KHDC4, KIAA0319L, KIF18B, LOC100287483, LSR, LYST, MFNG, NALF2, NAXD, NPEPL1, NR2F6, NRIP3, PIP4K2B, PNKP, RAB27A, RADX, REEP4, RETREG2, RPA1, RPL39L, RREB1, STAMBP, TEDC2, TGFBR2,
TLR5, WIPI1
